Organism: Rattus norvegicus
Source: Enrichr library DrugMatrix
Set type: genes differentially expressed in rat or human cells and tissues after a compound
Resource: https://ntp.niehs.nih.gov/drugmatrix/

Up-regulated or higher (293):
Prpsap2, Ghdc, Dohh, Arf5, Nlgn2, Serpina3n, Rom1, Cyp1b1, Hemgn, Thoc5, Lck, Rpl23, Srrm2, Trim3, Tuba1b, Hmox1, Tpm4, Serpini2, Tmed10, Pcbp1, Capn9, Tp53, Alpk3, Septin5, Ccni,
Dusp2, Faap24, Scn4a, S100a9, Pecr, F5, Adora1, Ets1, Lyz2, Mrps5, Chd3, Adora3, Prg2, Septin2, Dyrk2, Src, Foxa3, Rnf5, Ptpn7, Sdcbp, Cops4, Ptprc, Slc4a1, Coa4, Gda,
Hrk, Gypc, Hrg, Tnf, Nup88, Rsl1d1, Rrp7a, Adra1b, Cndp1, RT1-Da, Map3k12, Pkd2, LOC100910973, Hnrnpf, Zmynd8, Prr14l, Mrpl32, Pabir1, Rab5if, Eef1e1, Tcf7, S100b, Eif4a1, Glod5, Ostf1,
Cox5a, Jun, Nptxr, Fgl2, Arfgef1, Klf4, Pld2, Npy, Hmga2, Hal, Tardbp, Ccng1, Angel2, Rai14, Inpp5b, Fth1, Ipo7, Khk, Gatad2b, Mtrf1l, Dek, Serpinb9, Slc7a12, Cyb5a, Chd4,
Srd5a3, Taldo1, Spic, Entrep3, Dapk1, Abcc1, Shisa5, Kcna2, Cd40, Perp, Dhrs1, Cycs, Pilrb2l2, Pip5k1c, Capn15, Rsad2, Stmp1, Sbk1, Bpgm, Plac8, Cd8a, Katnbl1, Urah, Tarbp2, Asxl1,
Cd44, Banf1, Cd53, Cd48, Tcp1, Zfp414, Yipf5, Rnf10, Ppm1f, Myh9, Hnrnpm, Cd36, Ibsp, Inhbe, Snx2, Atp5pb, Shmt2, Vps51, Mbd3, Cert1, Asic3, Lcp1, Hfe, Rps11, Atp1a3,
Hand1, Ncln, Rpl29, LOC685020, Acta2, Mtus1, Mki67, Selenop, Slc6a18, Ran, Ppp1r18, Cd8b, Ubqln1, Pklr, Eif4e2, Cops9, Isca2, Prpf3, Usp2, Gldc, Anapc5, Septin1, Tln2, Farsb, Esd,
Slu7, Tmem141, Ccnt2, P2rx2, Epb41l4a, Dpf1, Copb2, LOC120102456, Numb, Hipk1, Apoa1, LOC641523, Ubr4, Nop53, Id3, Rpl6, Prdx1, Vipr1, Cd5, Cxcl10, Dusp7, Ddx27, Hnrnpa1, Cblb, Gpnmb,
Setd1a, Snrnp200, Serpina3m, Ptcd3, Prf1, Eif3h, Bsg, Mgat3, Nxt1, Psma1, Popdc2, Orm1, Baat, Leng9, Pola2, Spon2, B3gnt7, Ncoa1, Rapsn, Sars1, Tpm2, Gsta3, Pcmtd2, Alox15, Bin1,
Pcna, Ripk1, Lyar, Ppp4r3a, Zfp868, Sltm, Slk, Vcam1, Tsc22d4, Tfrc, Stk38, Foxn3, Psmd11, Hypk, Med1, Bri3, Smco4, Rpl10, Brd2, Ctss, Lgals3bp, Gsta2, Akap4, Cyp1a1, Mag,
Arhgap8, Abhd8, Ythdf3, Abtb2, Klhl22, Papss1, Atp2b1, Nrbp1, Creg1, Chst10, Rps19, Srsf11, Marcksl1, Mmp2, Dennd5a, Cand1, Il2rb, Impact, Tacr1, Nedd4, Atp5f1d, Lage3, Mxd4, Zfp36l2, Map2k5,
Ccdc47, Il2rg, Fbxw11, Dock8, Dynll1, Tnfsf12, Kti12, Ccl6, C1qc, Adgre5, Stx1b, Gpha2, Cpeb4, Ddx39a, Hspa8, Emb, Rsrc2, LOC120101643

Down-regulated or lower (307):
Tcof1, Ybx3, Adsl, Hexa, S100a4, Ptpn6, Selenow, Fcna, Sike1, Fcmr, Eef1b2, C1h9orf40, Stt3b, Uba2, Cisd1, Gle1, Macroh2a1, Serbp1, Cnppd1, Ube2z, Hip1r, Vdac3, Phb2, Mfge8, Zfx,
Arl5c, Ifngr1, Pdia3, Kmt5a, Grn, Csrp1, Brk1, Ptp4a3, Cxcl12, Rbm10, Mta2, Casp2, Spop, Abcb10, Rps8, Uhrf2, Kifc1, Prph, Dpp7, Ece1, Ankrd10, Rmnd5a, Gbe1, Nek7, Wipf1,
Ctbp1, Sod1, Ikzf5, Emc10, Uqcrh, C1qb, Eif5, HIAT1, Osbpl9, Psmb7, Wdr13, Rhog, Maf1, Cr1l, Alas2, Zdhhc16, Rnase4, Ccz1, Dennd4b, Park7, Pacc1, Ubxn6, Fbxo7, Usp7, Ubl3,
Vim, Tcp11l2, Srsf5, C1qa, Tmem204, Dhrs11, Lsm5, Maf, Vdac2, Capg, Dnajc9, Polr2g, Csde1, Tmed7, H1f0, Acadl, Tubb4b, Zfp36l1, RGD1561181, Vamp5, Mast3, Prcp, Zeb1, Smad5, Mfn2,
Atp5f1a, Eef2, Fen1, Rbm25l1, Aif1, Mrpl28, Cdh1, Son, Axin1, Gpat4, Calm3, Anp32e, Txnip, Dnpep, Btbd1, Psme4, Ndufb8, Atg16l1, Hspe1, Sumo3, Gstp1, Rpp14, Lyl1, Nap1l4, Selenoh,
Irak2, Zfp644, Rps10, Smap2, Rab29, Atp6v1c1, Sf3b2, Rpl39, Bckdhb, Psmb3, Trappc2, Klf6, Gpsm3, Cdc50a, Psma2, Atp1b1, Sypl1, Cdc5l, Actl6a, Glul, Cnot10, Tmem50a, Kel, Mpp1, Stmn1,
Jtb, Calm2, Gmfg, Erp29, Nme2, Zfand6, Flna, Cd37, Atp5mc2, Ankrd13c, Ap2m1, Mrpl11, Itpa, Mogs, Sparc, Dnase1l3, Tmcc2, Cd74, Rpl12, Clpx, Bnip3l, Ankmy2, Cyb561a3, Txndc12, Hmgn3,
Rpsa, Sub1, Alad, Akap8, Ldha, Urod, Sptlc1, Cdipt, Pnpla2, Arl2bp, Rack1, Clk4, Rps3a, Npc2, Mat2b, Tspan3, Cib1, Psmg1, Wdr1, Pgam1, Rps17, Etf1, Arl6ip5, Kat5, Irf2bpl,
Ctsf, Slc30a9, Atp5mc3, Cul3, Plbd2, Tsen34, Rps15, Slpi, Marcks, Gusb, Gpcpd1, Mier1, Cnp, C1qbp, Mrpl9, Rnaset2, Ppp1r21, Tmpo, Mtarc2, Msl2, Tfam, Ppp3ca, Pmvk, Nsun2, Unc93b1,
Rpl32, Ip6k1, Selenof, Use1, Fbln5, Ddx6, Atp6v0b, Tpt1, Cfl1, Xpo7, Bnip2, RGD1564906, Arhgap45, Abi3bp, Eln, LOC366772, Pttg1ip, Galnt2, Rpia, Pan3, Cotl1, Arap1, Tyrobp, Atrnl1, Acaa2,
Nup210, Tubb5, B3GNT1, Diaph1, Lrp6, Clns1a, Ube2j2, Babam2, LOC312678, Tor1aip1, Tmem263, Lypla2, Pts, Kansl3, Apoe, Il16, Ppie, Zfp330, Cggbp1, Pgap6, Zc3h15-ps3, Cln6, Akap17a, Psmc2, Rnps1,
Rbbp7, Psma5, RT1-DMb, Tmem256, Nr1h2, Mmp14, Atosb, Brd7, Itm2c, Vsir, Nudt16l1, Rps6, Ier2, Fcgrt, Cavin3, Atp6ap2, Stap1, Tagln2, Pcolce, Tmem134, Rmi1, Sptbn1, Psmc1, Swi5, Tmem14c,
Psme1, S100a16, Akr1a1, Txn1, Skap2, Cdk19, Stk10

Gene list: Hydroxyurea-59 mg/kg in Saline-Rat-Spleen-3d
